Organism: Homo sapiens
Source: Enrichr library L1000 Kinase and GPCR Perturbations
Set type: genes differentially expressed after knockdown, knockout, mutation or overexpression of the named gene
Resource: https://clue.io/

Up-regulated or higher (300):
AARSD1, ABHD18, ABHD6, ACKR5, ACO2, ADAM15, ADAM3A, ADAM7, ADGRG1, AGBL3, AGRP, AIF1, AKT2, ALDOA, ALX3, AMELX, AOC4P, AP4E1, APBA3, ARFGAP1, ARHGEF1, ARHGEF38, ASMTL-AS1, ATG10, ATP6V1D,
ATXN3, AVPR2, B3GALT5, B4GALT1, BCL2L13, BCO1, BLTP2, C14orf93, C19orf73, C22orf46P, CABIN1, CABP2, CACNA2D1, CALCOCO2, CATR1, CAV2, CBLIF, CCNA1, CDH8, CDK8, CELSR1, CENPC, CEP152, CEP250, CFAP43,
CHAT, CHRM4, CHRNA10, CHRNG, CHST5, CLCA3P, CNOT6, CNTN5, COLQ, COPS4, CRYBA1, CSF2, CTBP2, CTNS, CYSLTR1, DDIT4, DDN, DDX50, DELEC1, DENND1A, DHX32, DISC1, DMC1, DMRT1, DNALI1,
DRC3, DRD2, EDEM2, EIF3M, EMX1, EPS8L1, ERN2, EXOSC1, FBXL15, FBXO4, FBXW11, FETUB, FHIP2B, FKBPL, FLJ11292, FOXB1, GAL3ST4, GART, GCK, GCM1, GCM2, GDNF, GHRHR, GLP1R, GLRA1,
GLRA3, GMEB2, GML, GNRH1, GPR31, GPR50, GRM2, GUCA1A, H3-4, HCG4B, HESX1, HEXA-AS1, HK3, HLA-DRB6, HOXA2, HPS5, HRH4, HSF2, HTR1A, IFNA14, IFNA5, IFNA7, IGF1R, IL18BP, IL22,
INE1, INHBC, IRF9, KAZN, KCNJ2, KIF25, KRTAP5-8, LAP3, LINC01587, LIPA, LIPE, LMF2, LMNA, LOC100127886, LOC100505960, LOC257152, LOC441601, LRFN3, LYZL6, MAP3K9, MAPKAPK5, MAU2, MAX, MCAT, MCM3AP,
MGAT3, MINAR1, MKLN1, MLLT10, MLNR, MMP24, MOS, MRPS10, MS4A6A, MSRA, MTHFD1, MUC8, MYH1, MYO1A, MYO3A, NAA10, NAA35, NDOR1, NDUFA6, NDUFAB1, NDUFAF5, NEBL, NFX1, NMBR, NPM1,
NRG2, OR2B6, OR2F2, OR6A2, P2RX2, PAPPA2, PAX3, PAX7, PCDH11Y, PCDHA9, PCID2, PDHX, PGS1, PHF3, PIWIL1, PLAAT2, PMS2P3, PODNL1, POLG, POLR1HASP, POU4F3, PPA1, PPME1, PPP1R3A, PPP5C,
PRAMEF10, PRDM9, PRLR, PRMT2IP, PRO2012, PRR34, PRSS16, PSG3, PSMC4, PTGER1, PTTG2, PURA, QKI, RAB11FIP3, RAD21L1, RARS2, RAVER2, RAX, RB1, RBKS, RECQL, RFPL1, RGS17, RIOK3, RIT2,
RPGRIP1L, RPS6KA6, RREB1, RUNX1, SAMD14, SCAI, SCARB1, SCO2, SCTR, SDK2, SHB, SIM1, SIRT7, SLC1A6, SLC27A3, SLC4A10, SLC4A2, SLC4A5, SLC50A1, SMAD5-AS1, SMG7-AS1, SP4, SPX, SRGAP3, SRSF8,
ST8SIA2, SUCLA2, SUGP1, SULT1E1, SYCE1L, SYCP1, SYT12, TACR1, TAS2R14, TAS2R3, TBC1D31, TBX6, TCF20, THRB, THY1, TIGD6, TIMM50, TLL1, TLR1, TMEM183A, TMEM8B, TNXB, TOX4, TRD, TREML2,
TRIM3, TRMT44, TSHB, TSLIG3A, TTLL12, TUB, UTY, VHL, WNT2B, WNT6, XRCC3, YME1L1, YWHAH-AS1, ZBED5, ZC3H7B, ZFP36, ZFP69B, ZNF205-AS1, ZNF277, ZNF355P, ZNF41, ZNF710, ZNF780B, ZSCAN5A, ZZEF1

Down-regulated or lower (300):
ADCK2 HDGFL3 TIAM1 SNTB1 MCFD2 GPN3 MAN2B1 TYMS WDR62 PNMA3 SARDH SPG21 TUBA1C GET1 MADCAM1 CEBPE RGS11 GNAI2 ONECUT2 NAA80 HNRNPDL PSMC1 NPAS3 ZMYM2 CLIC4
ELAVL3 STK25 TAS2R7 ZNF318 PGAM2 SENP5 GPR137 RAD51D PPIG ZNF112 RXRB ANKRD26 HPRT1 POLD1 ATP6V0E2 SPACA1 PURG SYMPK SMPDL3B USP4 SLC5A7 KRTAP1-3 NAALADL1 GSTT4 RPL27
NPFFR1 DMWD STAG2 KLHL21 SLC26A10P YKT6 TMEM132A ADAP1 KDELR2 NRAS LBR TTC33 SHPK SMIM8 CLUL1 CCDC93 GEMIN2 INS PLPPR2 PSMD11 LILRA2 FBXL5 RNF170 KLHL23 TXK
COL18A1 TPT1P8 RPE VAT1 NCOR1 MYH15 NIN ZPR1P1 CCIN ATF2 SIPA1 CDC73 EMC8 ZNF813 SEMA6D LARP1 PFKFB1 USP49 SLC5A5 EEF1B2 SLC35F6 RPS3 TFPT PLA2G3 SAC3D1
SHANK2 KCNA4 LUC7L MAGEL2 NXF1 TTTY15 ATRN SCN1A LMNB2 CLPB SLC35F2 LIMK1 TLX1 CMTM6 THEM6 AGK GNPTAB GNPDA1 LRCH3 TMEM70 CRX MACROD1 FGF18 MTA2 DRP2
BBS10 USP6NL DNAJC16 TMPO AP1G1 PRUNE1 PGPEP1 RPS15A C2CD2L MYLK ITSN2 BFSP2 CLIP2 TRIP12 SFMBT1 SERPINA4 SBF1 NASP PFKFB2 WDR83OS SLC35A3 C17orf75 CYP4F8 OR3A2 LRRC75B
UBE2D1 SERPINB2 DNM1 GRIK4 UPK3A CNTNAP1 CLSTN1 TRAK2 ACTR1B MAG SLC25A42 ZNF586 FRAT1 LUC7L2 CYP4F2 ZNF492 GUCY1A1 CYP2U1 CHPF PROX1 ADORA1 NNT PIGC VASH2 DFFB
C2CD5 ERAP1 MED14 DCAF15 EEF1G TMEM50A PARL TWF2 ZNF8 CLASP2 CKAP4 CABYR DICER1 LMTK1 VCX2 AUNIP FOSL1 CCKAR E2F3 SORBS3 NBR1 TPR PSMD2 RCE1 UBASH3A
TRIAP1 OXA1L ZNF3 ZNF250 KPNA4 KRT38 FGF17 TIMCC COG4 FAAP100 ERH HOMER2 CYP3A43 RPL34 GIT2 SEPTIN8 RPS27 TUBA1B ARMC8 ZNF484 TICAM1 AMFR RFXANK PTP4A2 SPOCK2
SLC61A1 APPBP2 DUSP3 H4C13 CBL OR2H2 HSPA8 UBE2A BATF3 SLITRK3 BLZF1 ARID4B CD36 NUDT1 RPS24 LRP10 PWP1 NCBP2 ADRA1D TFAM MON2 CPA1 RPL21 ITGB5 TPT1
STAG3L1 EDA2R DNASE1L3 CSNK1G2 MC1R TBR1 H2BC12 NRF1 MATN3 AKAP6 CEND1 POP5 TCL6 ICMT H3C1 RFC4 PSMB8 LGR5 DDIT3 TMEM109 TONSL ATOX1 SPINT2 ADGRA3 ZMYM6
LRRC40 GALR2 CCL7 TASOR CADM4 PIN1 HAP1 TK1 RIF1 PDC ARPIN CBX5 NRBP1 RPS10 PGAP6 DNMT1 WDR59 CENPO PRKRIP1 CCDC70 KIR2DS2 GPX4 ZNF304 PSME1 PPP6R1

Set: CDKL4 knockdown 96h MCF7
